ULK-101_LoVo
Homo sapiens, Harmonizome dataset Tahoe Therapeutics Tahoe 100M Perturbation Atlas

ULK-101 perturbation in LoVo cell line (Tahoe Therapeutics)

Set type: drug perturbation
Association: gene-drug perturbation associations by differential expression of gene following drug perturbation
Measurement: gene expression by RNA-seq

Increased expression (100):
HSP90B1, LMO7, ZSWIM6, ARIH1, PABPC1, MYO1E, INTS6, EXT1, PDXDC1, EGFR, ASPH, EEF2, EEF1A1, CANX, SEC31A, DNAJC3, CD55, PGM3, PDIA3, FNDC3B, P4HB, PTPRB, GOLGB1, ITGA2, SQSTM1,
FAT1, GBE1, GOLGA4, SLC38A2, HERC4, AKAP9, FNIP1, SEC24A, PDLIM5, CADPS2, TTC3, VMP1, SEC24D, ERRFI1, HM13, LRRC23, COG6, COPA, TNFRSF21, PHLDA1, RABGEF1, AGR2, MORF4L2, HIVEP2, SEMA3C,
HSPA5, CATSPERB, ARF4, RPS18, PIK3R3, ERO1A, PCBP2, NABP1, BNIP3L, CRIM1, TRAM1, CEMIP2, ATP2B1, COPB1, ZCCHC7, TBC1D15, SND1, HERPUD1, N4BP2L2, LARP1B, APLP2, CALU, TMF1, HYOU1, UTRN,
NFAT5, SETX, HSP90AB1, GFPT1, AGO3, SPTAN1, SRP54, PPP1R15A, PTGES2, AP1G1, GCLC, NPM1, NFKBIZ, HDLBP, DST, SCFD1, PARD3B, RPL21, HBP1, ABTB2, NEDD4L, BBS9, STX5, KDM4C, EEF1G

Decreased expression (100):
- THSD4 (thrombospondin type 1 domain containing 4)
- TMSB10 (thymosin beta 10)
- TPT1 (tumor protein, translationally-controlled 1)
- FLNB (filamin B)
- RPLP1 (ribosomal protein lateral stalk subunit P1)
- PTMA (prothymosin alpha)
- MSI2 (musashi RNA binding protein 2)
- RPL35A (ribosomal protein L35a)
- RPS12 (ribosomal protein S12)
- CALB1 (calbindin 1)
- RPS3 (ribosomal protein S3)
- PDE4D (phosphodiesterase 4D)
- RPLP2 (ribosomal protein lateral stalk subunit P2)
- RPS19 (ribosomal protein S19)
- SERPINB5 (serpin family B member 5)
- PLAC8 (placenta associated 8)
- MX1 (MX dynamin like GTPase 1)
- RPL26 (ribosomal protein L26)
- IFI6 (interferon alpha inducible protein 6)
- KRT18 (keratin 18)
- RPL37A (ribosomal protein L37a)
- RIGI (RNA sensor RIG-I)
- LGR5 (leucine rich repeat containing G protein-coupled receptor 5)
- P3H2 (prolyl 3-hydroxylase 2)
- EZR (ezrin)
- PARP14 (poly(ADP-ribose) polymerase family member 14)
- ITGA6 (integrin subunit alpha 6)
- RPL12 (ribosomal protein L12)
- RPS27A (ribosomal protein S27a)
- RPL11 (ribosomal protein L11)
- RPL19 (ribosomal protein L19)
- HLA-B (major histocompatibility complex, class I, B)
- EPS8 (EGFR pathway substrate 8, signaling adaptor)
- RPS21 (ribosomal protein S21)
- ANXA2 (annexin A2)
- ACTN4 (actinin alpha 4)
- RPL13A (ribosomal protein L13a)
- STAT1 (signal transducer and activator of transcription 1)
- RPL36 (ribosomal protein L36)
- RPL34 (ribosomal protein L34)
- PELI1 (pellino E3 ubiquitin protein ligase 1)
- RPS29 (ribosomal protein S29)
- PRSS3 (serine protease 3)
- YWHAZ (tyrosine 3-monooxygenase/tryptophan 5-monooxygenase activation protein zeta)
- AOPEP (aminopeptidase O (putative))
- LRRFIP1 (LRR binding FLII interacting protein 1)
- RPS24 (ribosomal protein S24)
- VCL (vinculin)
- RPL38 (ribosomal protein L38)
- HNRNPH1 (heterogeneous nuclear ribonucleoprotein H1)
- CDC42BPA (CDC42 binding protein kinase alpha)
- PRRC2C (proline rich coiled-coil 2C)
- MYOF (myoferlin)
- ANXA11 (annexin A11)
- SLCO1B3 (solute carrier organic anion transporter family member 1B3)
- KRT8 (keratin 8)
- LAMB3 (laminin subunit beta 3)
- TRIM2 (tripartite motif containing 2)
- FERMT1 (FERM domain containing kindlin 1)
- RBM25 (RNA binding motif protein 25)
- TAF1D (TATA-box binding protein associated factor, RNA polymerase I subunit D)
- RPL37 (ribosomal protein L37)
- RNF213 (ring finger protein 213)
- MX2 (MX dynamin like GTPase 2)
- COBL (cordon-bleu WH2 repeat protein)
- S100P (S100 calcium binding protein P)
- RPS13 (ribosomal protein S13)
- RPL9 (ribosomal protein L9)
- RPL30 (ribosomal protein L30)
- ATP5F1B (ATP synthase F1 subunit beta)
- MKI67 (marker of proliferation Ki-67)
- PTPRG (protein tyrosine phosphatase receptor type G)
- GAPDH (glyceraldehyde-3-phosphate dehydrogenase)
- XAF1 (XIAP associated factor 1)
- SLC7A11 (solute carrier family 7 member 11)
- UBE2H (ubiquitin conjugating enzyme E2 H)
- RPL28 (ribosomal protein L28)
- SEMA4B (semaphorin 4B)
- DDX60L (DExD/H-box 60 like)
- PTPRK (protein tyrosine phosphatase receptor type K)
- KCNK1 (potassium two pore domain channel subfamily K member 1)
- S100A6 (S100 calcium binding protein A6)
- RRBP1 (ribosome binding protein 1)
- B4GALNT3 (beta-1,4-N-acetyl-galactosaminyltransferase 3)
- SPATS2L (spermatogenesis associated serine rich 2 like)
- YBX3 (Y-box binding protein 3)
- RPS6 (ribosomal protein S6)
- TPI1 (triosephosphate isomerase 1)
- SP100 (SP100 nuclear body protein)
- LOC102724023 (glutamine amidotransferase class 1 domain containing 3B)
- DSG3 (desmoglein 3)
- EPCAM (epithelial cell adhesion molecule)
- ACTG1 (actin gamma 1)
- RHPN2 (rhophilin Rho GTPase binding protein 2)
- RPL18 (ribosomal protein L18)
- LAMA4 (laminin subunit alpha 4)
- EIF1 (eukaryotic translation initiation factor 1)
- RPL32 (ribosomal protein L32)
- PPP2R2A (protein phosphatase 2 regulatory subunit Balpha)
- WWC1 (WW and C2 domain containing 1)
